Gene list: LY-2584702 (tosylate salt)_A549
Species: Homo sapiens
Database: Harmonizome dataset Tahoe Therapeutics Tahoe 100M Perturbation Atlas
Description: LY-2584702 (tosylate salt) perturbation in A549 cell line (Tahoe Therapeutics)
Set type: drug perturbation
Association: gene-drug perturbation associations by differential expression of gene following drug perturbation
Measurement: gene expression by RNA-seq

Increased expression (100):
- GAPDH (glyceraldehyde-3-phosphate dehydrogenase)
- VIM (vimentin)
- IGFBP3 (insulin like growth factor binding protein 3)
- FTL (ferritin light chain)
- TMSB10 (thymosin beta 10)
- ACTG1 (actin gamma 1)
- LDHA (lactate dehydrogenase A)
- PABPC1 (poly(A) binding protein cytoplasmic 1)
- AKAP12 (A-kinase anchoring protein 12)
- RPS6 (ribosomal protein S6)
- RPS19 (ribosomal protein S19)
- EIF1 (eukaryotic translation initiation factor 1)
- CA12 (carbonic anhydrase 12)
- MT2A (metallothionein 2A)
- ANXA2 (annexin A2)
- HSP90AA1 (heat shock protein 90 alpha family class A member 1)
- PKM (pyruvate kinase M1/2)
- RPS16 (ribosomal protein S16)
- KRT81 (keratin 81)
- RPS8 (ribosomal protein S8)
- RPL23 (ribosomal protein L23)
- UBC (ubiquitin C)
- IGFBP4 (insulin like growth factor binding protein 4)
- S100A10 (S100 calcium binding protein A10)
- RPS3 (ribosomal protein S3)
- RPL12 (ribosomal protein L12)
- HSP90AB1 (heat shock protein 90 alpha family class B member 1)
- ALCAM (activated leukocyte cell adhesion molecule)
- TPT1 (tumor protein, translationally-controlled 1)
- RPL19 (ribosomal protein L19)
- RPLP1 (ribosomal protein lateral stalk subunit P1)
- CRIM1 (cysteine rich transmembrane BMP regulator 1)
- RPS13 (ribosomal protein S13)
- HNRNPA1 (heterogeneous nuclear ribonucleoprotein A1)
- RPLP0 (ribosomal protein lateral stalk subunit P0)
- RPL8 (ribosomal protein L8)
- ENO1 (enolase 1)
- S100A6 (S100 calcium binding protein A6)
- RPS17 (ribosomal protein S17)
- PDE4D (phosphodiesterase 4D)
- RACK1 (receptor for activated C kinase 1)
- NAP1L1 (nucleosome assembly protein 1 like 1)
- RPL26 (ribosomal protein L26)
- PFN1 (profilin 1)
- RPL13A (ribosomal protein L13a)
- RPL7 (ribosomal protein L7)
- DSTN (destrin, actin depolymerizing factor)
- RPL7A (ribosomal protein L7a)
- TPI1 (triosephosphate isomerase 1)
- ARIH1 (ariadne RBR E3 ubiquitin protein ligase 1)
- EIF4A1 (eukaryotic translation initiation factor 4A1)
- RPL28 (ribosomal protein L28)
- BTG1 (BTG anti-proliferation factor 1)
- PTMA (prothymosin alpha)
- PGK1 (phosphoglycerate kinase 1)
- EGFR (epidermal growth factor receptor)
- HSPD1 (heat shock protein family D (Hsp60) member 1)
- ASTN2 (astrotactin 2)
- EXT1 (exostosin glycosyltransferase 1)
- RPS5 (ribosomal protein S5)
- RPS27A (ribosomal protein S27a)
- RPL37A (ribosomal protein L37a)
- RPS23 (ribosomal protein S23)
- B2M (beta-2-microglobulin)
- EIF2AK2 (eukaryotic translation initiation factor 2 alpha kinase 2)
- RNF213 (ring finger protein 213)
- KTN1 (kinectin 1)
- PRRC2C (proline rich coiled-coil 2C)
- RPLP2 (ribosomal protein lateral stalk subunit P2)
- RPL32 (ribosomal protein L32)
- LMNA (lamin A/C)
- CALM1 (calmodulin 1)
- ASPH (aspartate beta-hydroxylase)
- RPS24 (ribosomal protein S24)
- RPS14 (ribosomal protein S14)
- NDRG1 (N-myc downstream regulated 1)
- RPL31 (ribosomal protein L31)
- KRT7 (keratin 7)
- HSP90B1 (heat shock protein 90 beta family member 1)
- ATP2B1 (ATPase plasma membrane Ca2+ transporting 1)
- SP100 (SP100 nuclear body protein)
- RPS4X (ribosomal protein S4 X-linked)
- RPL18 (ribosomal protein L18)
- HERC4 (HECT and RLD domain containing E3 ubiquitin protein ligase 4)
- NACA (nascent polypeptide associated complex subunit alpha)
- FAM107B (family with sequence similarity 107 member B)
- PLOD2 (procollagen-lysine,2-oxoglutarate 5-dioxygenase 2)
- SERPINE1 (serpin family E member 1)
- BASP1 (brain abundant membrane attached signal protein 1)
- SRRM2 (serine/arginine repetitive matrix 2)
- EEF2 (eukaryotic translation elongation factor 2)
- RPS27 (ribosomal protein S27)
- MYADM (myeloid associated differentiation marker)
- GNPDA1 (glucosamine-6-phosphate deaminase 1)
- MYO1E (myosin IE)
- EEF1G (eukaryotic translation elongation factor 1 gamma)
- RPL11 (ribosomal protein L11)
- RPS11 (ribosomal protein S11)
- RPL37 (ribosomal protein L37)
- RPL15 (ribosomal protein L15)

Decreased expression (100):
MDM2, NAMPT, PDE10A, DGKD, GPCPD1, KLF7, HIF1A, CEP95, GPRIN3, NRIP1, SMAD3, USP3, UBR5, VCL, CYTH1, ELL2, AGFG1, ZMYM2, MAPK8, KDM3A, FGD6, ABI2, OSMR, ARL5B, BRWD3,
NUP58, SPAG9, NAV2, PJA2, CASC3, USP37, NPC1, NCOA7, TENT4A, ANLN, UBA6, SNX14, EIF4H, RIN2, AFDN, DMXL2, GRAMD1B, CCL5, PTAR1, CDK19, CTDSPL2, ATP13A3, DHRS3, H1-4, PPP1R15B,
ENTPD4, MLLT10, DCUN1D3, PRPF39, GFPT2, SLC39A14, HEATR5B, ERRFI1, ATXN10, BARD1, MARCHF6, SLC39A8, NEK7, MACROD2, CDK17, ARRDC3, PANK2, BTAF1, UBQLN1, NR6A1, NDUFAF6, DDX3Y, CHD1, ZC3H11A, EVA1C,
NUP153, ATG5, MYH10, WDR33, FANCL, BCL2L1, EMSY, PRELID2, SIN3A, TANK, HERC1, ANKRD36, XDH, SLC5A3, HELZ, BPNT2, NT5C2, WWP1, RNF24, PTPRN2, ICAM1, ULK2, CEP192, VGLL4, NSUN2
